Organism: Homo sapiens
Source: Harmonizome dataset Tahoe Therapeutics Tahoe 100M Perturbation Atlas
Set type: drug perturbation
Association: gene-drug perturbation associations by differential expression of gene following drug perturbation
Measurement: gene expression by RNA-seq

Increased expression (100):
VIM, PLOD2, GAPDH, HSP90AA1, TRIO, MT2A, CD44, HSP90AB1, P4HA1, GBE1, TM4SF1, AKAP12, UBC, AHNAK, INHBA, PCBP3, MT1X, ASPH, BHLHE40, ENO1, ANKRD28, NPM1, ATP2B1, AXL, SIPA1L1,
NFATC2, UACA, STC1, CLMP, ITGA2, RPL4, CALM1, RNF24, EMP1, CXCL8, DLG1, SEPTIN9, NAV1, SLC25A37, NAV2, DOCK5, MT1E, SLIT2, PDE10A, BACE2, DCBLD2, LOC102724023, ETS1, DUSP6, PTPRM,
CCND1, ABL2, PITPNC1, RFX3, LMNA, YBX3, GPC5, FNIP1, RPS8, FAM13A, SLC2A3, PTMA, MLPH, KDM2A, LAMB3, ANKRD12, HSPH1, DST, ESYT2, FAM107B, ANGPTL4, RPL12, FOSB, RPLP0, ATP2B4,
PMEPA1, SDC4, RPL34, SMAD3, P4HA2, NFKBIA, NR3C1, BASP1, POFUT4, ARFGEF3, G0S2, SRRM2, CSPP1, SEMA4A, SIPA1L3, PPP1R15A, EEF1A1, CDCP1, BNIP3L, HSPD1, NFKB1, CLIP2, JARID2, BHLHE41, DENND5B

Decreased expression (100):
FN1 CDH13 HSP90B1 HSPA5 SERPINE1 VCL TMSB10 EGR1 NALF1 TGFBI MYH9 COL5A1 COL6A3 RTN4 APBB2 MYL12A EIF1 ELL2 RAD51B CANX TNNC1 IGF2 KLF7 MAML3 CALD1
HNRNPA2B1 PRELID2 ACTG1 ACTN1 CTNNA1 RPL37A WSB1 ZFAND3 COL6A2 VASP BRIP1 PLEC FLNA ITGB1 MCL1 SMC4 VMP1 SPAG9 RPS29 PGK1 COL6A1 NAMPT RPS12 EXT1 ACTN4
POTEF PDLIM5 ITGA3 IGFBP3 HUWE1 CLIC4 TPM4 MSN MBD5 RASSF8 TBL1XR1 TPM1 SPTBN1 NABP1 TUBB6 FTL ANKRD11 MMP14 DIAPH2 RBM39 SMURF2 ACTR3 TM9SF3 RPL38 PLAUR
SLC16A3 IMMP2L PTPN12 NECTIN2 HNRNPH1 RPLP2 FMN1 HDLBP NFE2L1 COL7A1 USP22 LDHA SPRY4 WDR1 SPRED2 GFPT1 PDIA3 PLS3 UBR4 CLTC DDX5 ARF4 RPS3 OGA RASA3

Gene list: Belumosudil (mesylate)_HOP62
Belumosudil (mesylate) perturbation in HOP62 cell line (Tahoe Therapeutics)
